# MGS1417 Murine myoblast PGC1a isoform3 overexpression v control GSE42473

Organism: Mus musculus
Source: Enrichr library SysMyo Muscle Gene Sets
Set type: genes differentially expressed in disease samples or models against controls
Resource: http://sys-myo.rhcloud.com/

Up-regulated or higher (195):
0610040B10Rik, 1500015A07Rik, 1600012H06Rik, 4930579G24Rik, A630072M18Rik, Aamp, Adk, Akr1b8, Akt1s1, Ap2s1, Arf4, Arl6ip6, Arpc4, Bcas2, Bcl7b, Casp8ap2, Ccdc90b, Ccne1, Ccne2, Cd2bp2, Cdc6, Cdk4, Cfap68, Cfdp1, Chchd1,
Chmp5, Ciao1, Cks1b, Cnpy4, Coil, Commd10, Cops8, Coq5, Csnk1g1, Csnk1g2, Cstf2t, Cyb561d2, D030056L22Rik, Dbnl, Dcaf7, Dck, Dctn6, Ddx60, Dhx9, Dnmt1, Dtymk, Dus3l, Eif2a, Eif2b1, Eif3k,
Eif3l, Eif5a, Ephx1, Eral1, Ezr, Fam216a, Fars2, Fdx2, Fkbpl, Get3, Gfus, Gid8, Gm20559, Gm5393, Gmfb, Golm2, Gpkow, Gt(ROSA)26Sor, Guk1, Hcfc1, Hmgn3, Hspbp1, Hycc2, Ifi27, Ifi30,
Ifit1, Ifit2, Ifitm2, Ino80c, Klhl28, Laptm4b, Larp7, Lcmt2, Leng8, Lpl, Lrif1, Lrpprc, Lrsam1, Mat2b, Mcm2, Mcm3, Mcm4, Mcm5, Med23, Med6, Mrpl11, Mrpl18, Mrpl43, Mrpl46, Mrps14,
Mrps15, Mrps23, Mtx1, Naa38, Nagk, Nbr1, Ncbp2, Ncdn, Ndufaf8, Nedd8, Neurl4, Nfkbia, Ngrn, Nipsnap3b, Nosip, Npat, Oard1, Oasl1, Oasl2, Oplah, Parp12, Pcdh17, Pcnx3, Pdzd11, Pisd-ps1,
Pnn, Pole3, Polr2b, Polr2g, Ppm1g, Ppp1r11, Ppp1r18, Ppp5c, Pramel12, Prr3, Ptgds, Ptrhd1, Pxylp1, Ramp3, Rbm7, Rdh11, Rexo4, Rfc4, Rgs2, Rgs4, Robo1, RP24-470M22.10, Rpa1, Rsad2, S100pbp,
Samd9l, Sh3bgrl, Slc25a26, Slirp, Smarcd2, Smc4, Snrnp40, Snrpa1, Sp1, Stard3nl, Stat2, Sting1, Stk16, Stk35, Suds3, Taf9b, Tapbp, Tcim, Tgds, Thap11, Tmco1, Tmem101, Tmem140, Tmem176a, Tmem176b,
Trappc2b, Triap1, Trim39, Trim41, Triobp, Trmt10a, Tyw3, Ubxn1, Urod, Vps52, Vwa5a, Wbp2, Wdr18, Wdr45b, Yeats4, Yme1l1, Zbtb45, Zbtb6, Zcchc3, Zfp830

Study: GSE42473
